Gene list: CPC018 HT29 6H-puromycin hydrochloride-10.0
Species: Homo sapiens
Database: Enrichr library LINCS L1000 Chem Pert
Set type: genes differentially expressed after treatment with a drug or compound
Resource: https://clue.io/

Up-regulated or higher (159):
AASS, ABCC6, ABCC8, ABCD3, ABHD2, ABI2, ABR, ACSF2, ADH5, ADRA2A, ADRA2B, AIRIM, AK2, AKAP8L, AKR1B1, ALMS1, AP2S1, APEH, APOE, APOF, ARHGAP33, ARHGAP35, ARIH1, ARL8B, ARMC1,
ATP11A, AURKA, BAP1, BMP10, BSPRY, BTBD2, BTD, C11orf71, C1orf35, C2CD5, C5, C6orf47, CACNG4, CACNG5, CALM3, CASP6, CBL, CCL25, CD44, CDHR1, CEP131, CEP68, CEP72, CERS4, CLDN15,
CLEC16A, CLU, CNPPD1, CNTN1, COPZ2, CPS1, CTBP1, CYLD, CYP51A1, CYTH1, DCAF10, DDX28, DICER1, DMWD, DNAH9, DNTTIP2, DSG2, DUSP5, EIF4B, EN1, ENSA, EPOR, ERG, ERLIN1, ESR1,
ETV2, EZH1, FAM131B, FAM149B1, FAM168B, FBXL12, FDFT1, FNBP1, FOXC2, FSCN1, GHITM, GPR107, GRID2, HAX1, HBB, HEMK1, HNF4G, HOMER2, HSP90B1, HSPG2, HSPH1, IGHM, IL6ST, INF2, ITGA8,
JPT2, JUN, KDM4A, KLHL21, KXD1, LOXL3, MAIP1, MELK, MIA2, MNAT1, MPC2, MVB12B, NABP1, NFIB, NOS3, NREP, PAX4, PAX8, PHGDH, PIGV, PKP3, PLCE1, PLXDC1, PLXNA1, PLXNB1,
PODXL, POLG2, POLR1C, PPP6C, PRX, PSMA2, RAC2, REG1CP, RFC2, RFPL2, RFX1, RITA1, RNASEH2A, RPL18, SH3BP5, SLC14A2, SLC22A1, SLC27A3, SLC30A10, SMC1A, SMYD3, SPPL2B, SSTR3, STIMATE, STX1A,
SYK, TCERG1, TCP10L3, TRIM13, UBE2C, UBQLN2, UTP14A, VWA7, ZNF586

Down-regulated or lower (69):
ADK, ADRA1A, ALDOA, ANXA2, ARL1, ASB1, ATP2A3, ATP6V1D, ATXN7L1, AUH, BAD, CACNB2, CCDC33, CD68, CD86, CDC42, CEP57, CEP97, CLDN11, CLEC1B, COPB2, CRYZ, CTSD, CTTN, CYB561,
DAXX, DDX3X, DEGS1, DLK1, DOC2B, DSP, DUSP3, EGFR, ELP5, EPO, GABPB1, GFPT1, GNAS, GPR137, HAND2, HROB, HS3ST1, JMJD6, LHCGR, LMX1B, LPGAT1, MACF1, MAPKAPK2, NR0B1, NUS1P3,
PAK6, PGRMC1, PLCB3, PRKACB, PRPF18, PSMD10, QTMAN, RECK, RFX5, RXYLT1, SEC61A2, SESN1, SKIC2, SNTB2, SPAG7, STAT5B, TIMM17B, ZSCAN18, ZSCAN2
